# 9hr danazol

Organism: Rattus norvegicus
Source: Enrichr library TG GATES 2020
Set type: genes differentially expressed in rat or human cells and tissues after a compound
Resource: https://toxico.nibiohn.go.jp/english/

Genes (477):
Slc25a10, Gldc, Erg28, Bbs2, LOC102554026, Ca14, Slco2a1, Nudcd1, Naa15, Pgpep1, Ints2, Snx8, Anks4b, Nr1h4, Stx2, Adrm1, Exo1, Nop56, Cct3, Rnf144a, E2f5, Bcl6, Ccne1, Stx17, Cyp2u1,
Inhbc, Zfp467, Riox1, Tmem79, Heatr1, Nop2, Plaat1, Rtn4ip1, Xrcc2, Pced1b, Mrto4, Gpr162, H2al2l, Dnajc21, Foxo3, Mrpl12, Eif1a, Cdt1, Htatip2, Fen1, Slc2a1, Sesn2, Ppfibp2, Ripk4, Setd5,
Extl1, Farsb, Acer2, Bambi, Thada, Pmepa1, Mphosph8, Adamts7, Rad18, Btg3, Nup160, Csad, Pde4b, Uhrf1, P4ha1, Cdc45, Sult2a6, Agpat5, Slc30a3, Simc1, Traf6, Shank2, Gpd1l, Mrps2, Hace1,
Golt1b, Usp14, Cdr2, Klf6, S1pr1, Rrp12, LOC102549203, Orc6, C1h9orf40, Mcm7, Dscc1, Thoc5, Nup93, Gpatch4, P2rx7, Utp15, Eps8l2, Ipo7, Fpgs, Ftsj3, Cyp26a1, Gar1, Gdf15, Ahsa1, Epb41,
Ptger3, LOC102551991, LOC100909928, Rpf2, Tob1, Rrp1, Kat2a, Khnyn, Sebox, Abcc2, Timm9, Polr1f, Vav2, Nap1l1, Arhgap26, Prkag2, Zfp455l1, Rell1, Pm20d2, Hyls1, Zfyve21, P4ha2, Myorg, Proser2, Bop1,
Dcbld2, Chordc1, Gramd4, Eef1e1, Xk, Xpo4, Tnfaip3, Por, Gtf2h1, Pfkfb1, Ddx31, Otud6b, Tbc1d31, Nle1, Cklf, Unc5cl, Tent4a, Inhbe, Psmd14, Trpc2, Aimp2, Pak1ip1, Spc25, Afg2b, Gart,
Cldn25, Slc19a2, Nol8, Ufd1, Abhd3, Noc2l, Trim24, Pik3c2g, LOC102557354, Acer3, Itga7, Palmd, Smtn, Zbtb5, Sec22a, Rhob, Ca1, Klf3, Tmem158, Reps2, Ccdc117, Pdzph1, Shcbp1, Baiap2l1, Ccnd1,
Edem1, Tnfrsf9, Paxip1, Mms22l, Zfp367, Gucy1b2, Naa40, Irf1, Wdr43, Rab17, Ctps1, Slc41a2, Donson, Cryz, Nudt4, Mcm4, Pcna, Cdc42ep3, Ndufaf4, Micu3, Ccdc86, Ptprf, Nup58, Tsku, Mdn1,
Orc1, Mcm6, Tmem268, Kctd11, C11h21orf91, Dnajb6, Pcdh20, Tle1, Prune2, Igfbp1, Noct, Hsph1, Tubb4b, Cep44, Pbx2, Syncrip, Nr0b2, Ccne2, Xiap, Carhsp1, Trmt6, Alg2, Hars1, Myo10, Slc35d2,
Orm1, Itga6, Ptpn2, Traf3ip2, Terf1, Pcmtd2, Eeig1, G0s2, Mdm2, Lzts3, Cited4, Ldlrad4, Fbxl5, Nasp, LOC100910558, Pcmtd1, Polr1b, Rpa2, Rapgef5, Dimt1, Got1, Eif2b3, Ndst1, Mthfr, Lifr, Slc25a25,
Steap3, Pnkd, Rab20, Spag9, Nop58, Arhgef19, Epb41l1, Tsc22d1, Lmcd1, Nectin1, Rrs1, Fastkd2, C5l1, Slc22a25, Imp3, Prmt7, Rab40b, Cdca7, Net1, Prmt3, Mybbp1a, Il33, Coq10b, Cxcr4, Tsr1,
Irf2bp2, Atoh8, Inhba, Fan1, Slc30a10, C10h5orf15, Foxa3, Id4, Aplp2, Clcn6, Zfp217, Ddx21, Prmt5, Sec14l2, Plekhb1, Asf1a, Polr1a, Dlgap1, Trim37, Ppp1r14a, Axin2, Olr59, Opn3, Plk4, Zfx,
Psmg2, Cep76, Hes6, Ldlr, Slc10a2, Dgkd, Cldn10, Cenpk, Dcaf8, Akap13, Cyfip2, Timm8a1, Pold1, Pno1, Atad3a, Smarca4, Rbp7, Tma16, Apex1, Trak2, Nt5e, Mcm5, Dtl, Wdr3, Shq1,
Insig2, Zfp207, Ablim3, Aimp1, Stip1, Lpin2, Fchsd2, Nploc4, Fdft1, S1pr2, Acp2, Tbl3, Lurap1l, Osbpl11, Cenpn, Sirt3, Ccr1, Cct6a, Ppp1r15b, Prpf38b, RGD1559600, Rarb, Fahd1, Fkbp8, Armc10,
Crebrf, Asb5, Slc46a3, Wasl, MCHM2, Pgam5, Wee1, Slc16a6, Atad5, Wdr12, Tmem51, Tex30, Fhl2, Nol9, Apobec1, Klf2, Myc, Bcar3, Mgat4b, Rnf125, Pold2, Osbpl9, Cyp3a23-3a1, Rrp1b, Cacna1d,
Trmt61a, St3gal1, Slc13a4, Alas1, Chmp4c, Repin1, Slc43a1, Cinp, Mid1ip1, Cyp2d4, Pggt1b, Bmf, Lrp5, GM50478, Slc35c2, Them4, St6gal1, Atad2, Chaf1a, Ctr9, Golm1, LOC501038, Kiaa0040, Osbpl7, Hsp90ab1,
Urb1, Ppil3, Dmxl1, Mrnip, Brix1, Dusp6, Fubp1, Cxxc5, Alkbh1, Ttc3, E2f1, Sgk1, LOC102547700, Irak3, Ptprs, Spring1, ZFP750, Grtp1, Ezh2, Tcea3, Sds, Wdhd1, Trib3, Sik1, Ephb6,
Nolc1, Crybg2, Efna1, Mcm3, Ago1, Ddx18, Pmvk, Oaf, Pkdcc, Irs3, Pde12, Sparcl1, Tmem50b, Gins1, Ccn2, Paqr7, Aspa, Slc25a23, Stard13, Cebpz, Giot1, Ptbp1, Slco1a4, Wnk1, Cdca5l1,
Lysmd2, Abcb1a, Klf12, Tceal1, Rgs3, Fkbp4, Jcad, Ncdn, Smoc1, Snx24, Il1rn, Lpcat3, Rbl1, Hes1, Ptrh2, Mims2, Jun, Chek1, Drgx, Utp6, Eef1akmt2, Cgn, Sdad1, Psmc5, Eif2s1,
Mrpl49
